Organism: Homo sapiens
Source: Harmonizome dataset NIBR DRUG-seq U2OS MoA Box Gene Expression Profiles
Set type: drug perturbation
Association: gene-drug perturbation associations by differential expression of gene following drug perturbation
Measurement: gene expression by RNA-seq

Increased expression (16):
BUD31, UBC, FBXW5, PPDPF, RPS5, CSDE1, MFGE8, ERGIC3, NONO, ANO10, NDUFA11, CBX1, YDJC, RPL18A, TIMP1, ACTR1A

Decreased expression (10):
- COPA (coat protein complex I subunit alpha)
- C1D (C1D nuclear receptor corepressor)
- COX6A1 (cytochrome c oxidase subunit 6A1)
- ARIH2 (ariadne RBR E3 ubiquitin protein ligase 2)
- TACC1 (transforming acidic coiled-coil containing protein 1)
- PNO1 (partner of NOB1 homolog)
- GNAZ (G protein subunit alpha z)
- CHCHD1 (coiled-coil-helix-coiled-coil-helix domain containing 1)
- SAV1 (salvador family WW domain containing protein 1)
- EDEM1 (ER degradation enhancing alpha-mannosidase like protein 1)

Gene list: AA-72-QI84_0.01uM
Dose=0.01uM, Phloretin, VCAM1 Expression Inhibitors;ICAM1 Expression Inhibitors;Antioxidants targeting ICAM1, VCAM1 (Novartis, 4788)
Link: https://pubchem.ncbi.nlm.nih.gov/compound/4788
